K562 ZILEUTON 1ΜM 24H
Homo sapiens, Enrichr library Sciplex Drug Perturbation Signatures 2025

Set type: genes differentially expressed after treatment with a drug or compound
Resource: https://jaspar.elixir.no/

Up-regulated or higher (498):
PPP3CC, TUSC3, NRDC, ZNF146, SMC6, RAB11FIP3, MAN1A1, ZCCHC7, FBH1, MAP4, DYNC1H1, GFPT1, HBG1, PPP2R5C, HMGCR, VAPA, KLHDC10, DNAJB14, HBE1, ELAVL1, TRIM24, WSB1, TOMM20, LBR, RSU1,
SLC39A8, GPATCH8, SMIM14, ABHD18, RAB31, RPLP2, DSCAM, KIAA1328, NUP214, EVI5, UBE2N, ANO6, TMOD1, RALA, HCFC1, ZFC3H1, ZNF367, RBM6, BRAF, IL6ST, TASP1, CPOX, RBFOX2, ANP32B, SHTN1,
RPL39, XIAP, SGPP1, ANKRD26, TCF20, ZNF398, GP6, ILRUN, LEF1, SLC25A15, RIOK3, TBCK, PTCD3, RPRD1B, MAP3K20, TTC3, NEK7, ASAP1, SYNJ2, AFG2A, BCL6, HERC4, DMPK, FBXO42, SPMAP2L,
MCM3AP, MDN1, NSD1, CRKL, PTP4A2, HDAC5, BICRAL, SPTBN1, UBE2H, TMEM263, NKTR, TMED8, BRCA1, RAD51B, METTL8, PEAK1, POLE, ZNF274, SYNRG, TANGO2, ABCD3, TMEM165, TMBIM6, GLRX3, KIF13B,
USP9X, RPS6KA3, CHML, SENP5, ERAP1, OSTC, ANXA11, DIAPH1, ANKS6, CLIC4, STK24, ATP6V1D, GNGT1, LNPEP, DYNLT1, WDSUB1, XPR1, PPM1G, ARHGAP21, MLLT10, RCC2, RPLP1, SLC25A21, FANCM, MTDH,
KIF1B, TMED5, ATP2A3, ATP5F1B, LRIF1, PRKAR2A, FAM178B, UBN1, KCMF1, STRN, HNRNPA2B1, INPP5F, ANXA2, N4BP2L2, RAB3GAP2, RPS24, ZNF451, IGF2BP1, TYW1, RBM45, TCERG1, POGZ, RYR1, SFTPA2, PRKCA,
ODF2, YIF1B, DMXL1, HMGCS1, TANGO6, DYM, HIBADH, COX6A1, RPS2, CORO1C, SNAPC3, PTBP3, HOOK2, RBBP4, RICTOR, UBTF, LTAP1, HDAC4, NUMB, SSR2, BAZ1B, ESYT2, SELENOI, HSP90AB1, DDB1,
SEPTIN11, PUS7, PRKCB, PJA2, SH3GLB1, RTN4, HSPA4L, CCDC138, CLIP2, ATG10, MMS19, NETO2, FNDC3B, PRR16, CCT7, GDE1, HNRNPD, GNAS, NEDD4L, JMY, DST, GART, NRM, CDK19, BACH2,
RNPS1, H2AZ2, MAP4K5, ERGIC1, ARHGEF2, PTDSS1, GORASP2, UNC13D, FUBP3, VPS26A, SLC38A2, PNPLA8, TNFRSF10B, SETD5, AGAP3, THRB, BCL2L13, ATM, LTBP4, CEPT1, NIPBL, GALK2, KPNA6, RPS18, SACK1A,
CST3, NRF1, PCF11, ARHGEF6, SSH2, THUMPD2, MPP2, RBPJ, SFPQ, FSCN1, ARID1B, LRP12, LAPTM4B, FBXL13, GAPDH, HECTD1, NFAT5, UBN2, SCFD1, CTSB, SEC31A, TRIM56, CPED1, ACTR2, ELF2,
SEPTIN6, PFKP, PSME4, LRCH3, LPGAT1, CTDSPL2, RPS9, BTBD9, FBXL20, TRPS1, MRPS18B, ZKSCAN5, ASAH1, XPO1, FANCD2, TRUB2, LYZ, SPG7, DDX1, ST3GAL2, UBE4B, GDNF, TLN1, CYREN, ENTPD4,
WASF2, QKI, RTF2, GRB10, EIF3I, SOD1, PCDHB16, MICU1, NAP1L1, AMFR, BIRC6, NT5C2, TXNRD1, ZNF789, TCEA1, EIF3M, IQGAP2, FOXK1, ACACA, ZDHHC3, RSPH3, CFH, UPF3A, TMEM181, UBE2E1,
PPP1R10, PDPK1, FBXW7, MED17, CEP152, TBC1D10A, FNBP4, NEK1, NUDT4, AGAP1, EZR, P2RX1, GCLM, KHDRBS1, WARS1, ARID4B, AKIRIN2, SMG5, CCM2, ZNF782, TET1, WASL, LARS1, AGO1, SLC38A1,
XRCC6, TMEM120B, MRPS25, CDC45, DDX46, SEC24C, PHACTR1, MSH2, WNK1, TEAD1, CREG1, STXBP5, GOLGB1, PSMD1, MTHFD1L, ADGRE2, SIK2, KDM2B, VPS13B, TENT4A, DYRK1A, LARP1B, EGFL7, PIAS1, USP3,
PHF20, RNF4, PIP4K2A, P3H1, SLC2A3, LRPPRC, GAB3, SQSTM1, SLC27A2, JMJD1C, PPP4R1, RLF, STRIP2, RCOR1, DLG5, TAX1BP1, ST8SIA6, TOP3A, GMPR, MPZL1, E2F3, ZC3H7B, UGGT1, WDR13, PSMB7,
GAPVD1, STAT5B, USP34, FTL, RIPK1, ALDH1A2, ZDHHC9, UTP20, MYO1D, NAA50, GLT8D1, DNAJC5, PSMD5, ZC3H13, DCAF7, MYO9B, SSR1, SLCO2B1, EPC2, ATF6, TERF2IP, ZKSCAN1, MARCHF6, RUNX1, BNIP3L,
AHCYL1, ADGRV1, CLCN3, IDE, PLAGL1, SND1, EML4, BABAM2, LSR, TM9SF4, SLC25A1, TBC1D4, RPSA, GLS2, RANBP2, HUWE1, MYO3B, CTTN, VPS26C, CALU, ORAI2, BDP1, KANSL1, MORF4L2, ARFGEF2,
ARFGEF1, NBAS, INTS6, RAB2A, SREBF2, WDFY2, SLTM, GATAD2A, ZFP64, MBNL1, SMARCA4, IGF2BP3, MFGE8, SS18L1, ABCE1, NUP153, PURB, CRADD, AVL9, RBM39, SORT1, PIK3CB, CNOT2, YES1, PNKP,
SFMBT2, TRIM25, KLHL18, NDUFV3, MYO19, NDUFAF6, PDPR, NFATC3, ATAD2, DENND1B, SESN2, SMG6, SNX14, DNAJC1, ATG13, VIRMA, DCAF6, MED15, MELK, ST6GAL1, SH2B3, ARL13B, DENND4A, EMC3, KMT2C,
TRIP11, MAP3K5, MAPK1, PDS5A, ATP13A3, LSM2, HEATR1, IWS1, HIVEP2, TLK1, EIF3B, TMEM164, RBM15, PSMD4, LRIG2, SMARCA5, ATP1B3, SCN9A, TMEM182, PHLPP1, FDPS, WDR26, PTPN11

Down-regulated or lower (496):
RHOT1, TMEM248, CLINT1, KAT6A, PLCD1, FHL2, NCOA3, ZMYM1, CAPN2, UGGT2, SLC25A25, UBE2L3, TGFBR3, FLNA, HDLBP, DENND4C, NUP43, NPLOC4, KIF13A, DGCR2, TBX18, HECTD4, ATXN2, SOX6, TAOK1,
PLCB1, GAB2, ATP11A, DOCK9, SLC39A3, CHD8, ZNF292, TADA3, TENT2, HERC1, WDR59, EXOC4, RBL2, WWC2, NSD2, CENPF, MTERF1, TLE5, BUB1, CDYL, RUFY1, PAPSS1, RHBDD1, SLC25A42, BSG,
MZF1, GABRG3, AKIRIN1, USP24, MAN1A2, TNPO3, HAUS6, AQR, TPX2, PRKAR2B, TFCP2, ARL15, UBAC2, RAB28, WRN, CENPC, RABEPK, KIF2C, PAFAH1B1, P4HB, LMBR1, SNX3, HM13, CCNY, SCARB1,
DNAJC6, ASH1L, DDX42, PLEKHA5, KHDC4, CENPP, STIP1, PPARD, DCHS2, GDA, DTNBP1, ARIH2, CTBP2, AFF1, PSMD12, ZNF609, CDC73, WDR48, LIMK1, ATP2A2, GPD2, PTPN12, DHX30, LIMD1, THEM4,
SF3B1, LIN54, SIL1, GALNTL6, CREBBP, CTNNA1, ITFG1, NPAT, TTC21B, CBX5, CNKSR3, CLEC16A, FAF1, STAT5A, SETX, CDR2, EEF1D, NR6A1, PAXBP1, ABHD2, HNRNPR, ERI3, CSPP1, MUSK, MRPS27,
POLR1B, LARGE1, OPA3, ELP6, AP3D1, YTHDF3, LIMA1, SUGP2, TNPO1, RERE, ENO1, BRIP1, CCT6A, YLPM1, OSBPL3, FNBP1, RCSD1, METAP1, MAP4K4, CDK8, DOCK11, SPRED2, CAPRIN1, STAT3, PGLS,
YEATS2, CASP8, AARS1, DDX5, TIMELESS, NUP205, MRPL37, TRIOBP, TAF15, SUMF2, SLC38A9, HSP90AA1, RPL27A, MIPOL1, DNAJC2, KNL1, NMU, LARP4, RHOC, RPS14, PRDM4, GRID1, CNTNAP2, KIF21A, DPEP2,
PEX3, AHNAK, PDCD11, POLE2, YY1, RARS1, DLGAP3, RPS13, PUM1, CCDC93, ENPP3, PACSIN2, ABL1, TTL, TRAPPC9, RPS11, NUFIP2, HSP90B1, MAPK8, DDX6, ASCC1, SELENOF, HBG2, ZC3HAV1, NT5DC1,
CEP85L, DNMT3B, SIK3, APBB2, NCOA4, TNRC18, ARHGAP17, PPP6R2, ENOSF1, CD164, GRAP2, MKLN1, ELOVL5, ADGRB3, ERBIN, MGME1, DGCR8, HSPG2, ZC3H18, R3HDM1, SLC4A2, MOB3B, RPL30, CENPN, KIF11,
RC3H1, PDE7A, DDHD1, SCD, CHD1L, LTBP1, TLK2, GGA2, SCLT1, XPO4, UBR5, CDCP1, TFPI, NEMP1, BMP2K, ZEB2, TFR2, RPL8, ATRX, COMMD10, ZNRF1, SLC1A5, ZFPM2, PTPRS, TPST2,
SKIC3, UBR1, ARHGAP24, MARK3, VRK1, POLH, TM2D1, PTPRB, DPP9, IGF2BP2, FHIT, CAPZA2, SLC44A5, TBL1XR1, SLC19A1, P4HA1, ANKFY1, SPG11, MAPK14, SMIM44, ZMYM2, PPP4R3A, MYSM1, EVL, RORA,
SSU72, RNF169, IDH2, CADM2, LCLAT1, RAB14, TRAK1, PDZD8, TIMP1, EPS15, AHCYL2, UBP1, CPEB3, PSMA1, CUL5, MPHOSPH9, SRSF4, SLCO1A2, MCU, GSK3B, TJP1, ZDHHC14, CENPE, GULP1, MTPN,
COTL1, TOM1L2, HLCS, EXOSC1, PRRC2A, TPM4, PSMD14, CEP192, AATF, VASP, JARID2, KSR1, ARHGAP15, PPIP5K2, PICALM, RPL28, KYAT1, SCAP, BICD1, MED13L, RPL7A, GLG1, AP2B1, NUP98, CHD9,
TTC28, UBAP1, LAMP2, TUBB4B, KDM2A, HNRNPC, COG5, VMP1, CR1L, KAZN, SETD1A, HAT1, GATA3, CDC7, PPP6R3, SMC4, RHOH, MAP3K7, ETV6, IFT172, STX8, REV3L, RDH11, LRRC61, ZDHHC20,
SRP72, CNNM2, RPS5, BSDC1, SUPT6H, TBC1D22A, CEP135, MKRN1, ZC3H3, UQCRH, PLCL1, NLK, PRDX5, MED12, CSE1L, SIRT5, H4C8, CDK5RAP2, PDXDC1, RNF138, SAMD8, SENP2, SEPTIN9, ASNS, GLB1,
PDE8A, ZFYVE28, POLR1A, MICAL3, XRCC5, ELF4, SMCHD1, WDR20, ZNF148, SLC30A5, PLOD1, EXOSC2, TFRC, POM121, IMMP2L, CLASP2, HP1BP3, RPL35, UBE2G1, CCDC88A, SGMS1, SRRM2, NMRAL1, TYK2, CDC27,
MFN2, CORO2A, PTPN2, RANBP10, SBNO2, RMND5B, KDM4C, EIF2S3, SLC30A7, ABCC1, RFX7, TGFB1, TAF2, SMYD3, ABHD5, ADNP2, WDR1, STRBP, PRKAA1, ANTXR2, TBL1X, ABCC5, CARD11, CNOT1, LSM14A,
MSN, CCDC7, STON2, RABGAP1L, PKNOX1, MAP4K3, CDC25C, BRD4, DBF4B, TRIM27, ATIC, FGF13, GOLGA4, SUPT3H, UBXN7, RPL13A, CDCA2, BCL2L1, DENND5A, UPF2, PSMC2, TRIM37, XPO5, PPHLN1, MACROD1,
MAML2, CBFB, FAM222B, ATP5MC2, CDCA8, ATP5F1C, NR2F6, HSPD1, ZFAND3, MGA, CRPPA, PTK2, COASY, HYOU1, PANK3, SORCS1, SMC1A, PACS1, FOXK2, HYCC2, SNAP23, BTRC, VCL, SLC35D4, JAK1,
PRDM10, RPL35A, GRB2, EIF2A, HNRNPU, SLC6A6, DOCK8, NACA, ZCCHC14, STRN3, MACC1, MYB, DARS1, IP6K1, MAP2K1, LRBA, PPARGC1B, PHC3, RPS20, RUVBL2, GPC5
